Gene set: Genes Down-Regulated Upon Heat Shock In Quadriceps Of R6/2 Mice GSE95602
Species: Homo sapiens
Database: Enrichr library HDSigDB Human 2021
Study: GSE95602
Set type: gene signatures collected for Huntington's disease research
Resource: https://www.hdinhd.org/

Genes (27):
- PLS1 (plastin 1)
- CDX4 (caudal type homeobox 4)
- CROCC (ciliary rootlet coiled-coil, rootletin)
- NKX2-3 (NK2 homeobox 3)
- CREBL2 (cAMP responsive element binding protein like 2)
- LAMP5 (lysosome associated membrane protein 5)
- NEUROG2 (neurogenin 2)
- KCTD7 (potassium channel tetramerization domain containing 7)
- OPRL1 (opioid related nociceptin receptor 1)
- CPLX4 (complexin 4)
- HSD3B2 (hydroxy-delta-5-steroid dehydrogenase, 3 beta- and steroid delta-isomerase 2)
- KCTD11 (potassium channel tetramerization domain containing 11)
- RARB (retinoic acid receptor beta)
- PBXIP1 (PBX homeobox interacting protein 1)
- TMEM59L (transmembrane protein 59 like)
- F10 (coagulation factor X)
- SLC22A8 (solute carrier family 22 member 8)
- CHTF8 (chromosome transmission fidelity factor 8)
- ARHGAP18 (Rho GTPase activating protein 18)
- GDPD2 (glycerophosphodiester phosphodiesterase domain containing 2)
- FOXN4 (forkhead box N4)
- ZMYND10 (zinc finger MYND-type containing 10)
- APOA4 (apolipoprotein A4)
- CPN1 (carboxypeptidase N subunit 1)
- DERPC (DERPC proline and glycine rich nuclear protein)
- HSD3B1 (hydroxy-delta-5-steroid dehydrogenase, 3 beta- and steroid delta-isomerase 1)
- TAFA1 (TAFA chemokine like family member 1)
